Organism: Mus musculus
Source: Enrichr library RNAseq Automatic GEO Signatures Mouse
Set type: genes differentially expressed between conditions of a GEO RNA-seq study

Up-regulated or higher (250):
Abca1, Add3, Adgrg5, Adk, Agrn, Ankrd35, Apoe, Arfip1, Arhgap45, Arl4c, Arl4d, Arrdc1, Art2a, Atp1b3, Axin2, B3gnt5, Bace2, Bltp3b, C1qa, C1qb, C1qc, C3, C9orf72, Cables2, Camp,
Casp4, Cbx7, Ccdc126, Ccdc141, Ccm2, Cd5l, Cd81, Cd9, Cdkn2d, Cenpb, Chst15, Cirbp, Cnrip1, Cpeb3, Cpm, Cpne7, Ctse, Cyp4f18, Cytip, Dapl1, Daxx, Dcun1d4, Decr1, Dhx58, Dipk1a,
Dnah8, Dop1a, F2rl1, Fam227a, Fbxl20, Fbxo32, Fcgrt, Fcna, Frmd8, Gabrr2, Gadd45g, Galnt10, Gbp10, Gemin7, Gimap6, Gm12185, Gm15446, Gm17205, Gm2541, Gm2a, Gm3650, Gm45234, Gm9522, Gpcpd1, Gpr155,
Gpr162, Grn, Gucy1b1, Gvin1, H1f0, H2-Eb1, H2-Ob, H2-Q4, H2-Q6, H2-T22, H2-T24, Hapln1, Hmgn2, Hmox1, Hopx, Ifi208, Ifi213, Ifi27l2a, Ifit2, Ifit3, Ifit3b, Ifitm10, Ighg2b, Ighv1-18, Ighv1-61,
Ighv1-75, Ighv1-76, Ighv1-82, Ighv2-2, Ighv2-9, Ighv5-16, Ighv6-3, Ighv9-1, Igkv1-117, Igkv14-100, Igkv16-104, Igkv17-121, Igkv17-127, Igkv3-12, Igkv4-59, Igkv8-16, Igkv8-21, Ikbke, Inpp5f, Irf6, Irf7, Isg20, Itga4, Itga7, Itgb7,
Kif1b, Klhl22, Klhl5, Klhl6, Klra1, Klra7, Kynu, Lcn2, Ldlrap1, Lrrc8d, Lsr, Ltf, Ltk, Ly6c2, Lysmd2, Lyz2, Macrod1, Maml2, Man1c1, Mapk11, Mapk12, Marco, Mical2, Mpeg1, Mms19,
Ms4a6b, mt-Atp8, mt-Nd3, Mtss1, Mx1, Mylip, Myo1f, Nbn, Ngp, Nrbp2, Nrn1, Oas1a, Oas2, Oas3, Oasl2, Orai2, Osbpl5, Osbpl9, Pcsk1, Pde2a, Pde8a, Pdk1, Pdzk1ip1, Pex11a, Phf7,
Pim2, Pkhd1l1, Pla2g7, Plcb2, Pml, Popdc2, Prkd3, Prmt2ip, Prss12, Ptpn5, Ptprn2, Pttg1, Qrfp, Rcn3, Rd3, Retreg1, Rffl, Ripor3, Rnf145, Rpap1, Rtp4, Runx1, Rxra, S100a8, S100a9,
S1pr1, Sat1, Scml4, Sdc3, Sell, Serp2, Sh2d1b1, Shld1, Sidt1, Siglec1, Sipa1l2, Ski, Slc11a2, Slc40a1, Slc4a7, Slfn1, Slfn5, Slpi, Snx4, Xdh, Spice1, Stk38, Stx6, Stxbp1, Synj2,
Tcf7, Tcp11l2, Tdrp, Tecpr1, Timd4, Tlr12, Tmbim4, Tmem154, Tnfrsf26, Trbj2-1, Tshz2, Tspan32, Ttbk2, Usp28, Usp53, Vipr1, Vsir, Wdr47, Wfikkn2, Xylt1, Zbtb32, Zc3h6, Zfp1009, Zfp296, Zfp365

Down-regulated or lower (250):
Tox, Mcoln3, Nktr, Wdfy2, Uhrf1, Eomes, Sec14l1, Vps13c, Ptpn13, Cd160, Il4ra, Eps8l1, Gm28036, Lpp, Inpp5b, Smarcc1, Tnfrsf9, Fgl2, Aplp2, Gm9821, Bub1b, Ccr6, Tmem184c, Tmem181b-ps, Akap13,
Prkdc, Erdr1x, B2m, Slc15a2, Hid1, Dzip3, Slc37a2, Sema7a, Rex2, Tnfsf10, Il21r, HIST1H2AP, Ank, Gm28661, St13, Cd244a, Fkbp5, Vav3, Sytl2, Myo3b, Galnt2, Il18r1, Cd7, Edem1, Ttpal,
Lax1, Osbpl3, Pkdcc, Serpina3g, Ank3, Dennd1a, Nrgn, Gm26920, Top2a, Oxsr1, Trgc2, Ncapd2, Nnt, Stmn1, Garin3, Pde3b, Tapt1, Ildr1, D16Ertd472e, Kit, Satb1, Padi2, Rrp1b, Eif2s3y, Efhd2,
Rgs10, Ctla2b, Sesn3, Sft2d2, Tulp4, Jdp2, Gprin3, Tk1, Lipm, Sytl3, Entpd1, Tnfrsf1a, Chrm4, Ccr5, Slamf7, Tbc1d4, Ube2c, Baiap3, Susd2, Pkp4, Maf, Kif13b, Ikzf3, Cldn10, Skp1,
En2, Hk2, Serinc3, Srgap3, Arhgap17, Ticrr, Trgc4, Il10ra, Kcnc1, Cfap126, Slc28a2, Nrros, Cenpe, Sgo1, Prdm1, Lxn, Gm14387, Gm17764, Setd7, Gm43302, Dmxl2, Dnmt3b, Cd200r1, Cebpg, Rab6b,
Gpd2, Fas, Gvin-ps6, Cdca7, Ppp3ca, Rrm2, Cdc6, Prag1, Dapk2, Itga1, Gzmk, Frmd4a, Pisd-ps2, Tns1, Hip1, Casp3, Adap1, Aspm, Ptpn3, Rnf43, Atp8b4, Aak1, Cd8a, Cipc, Cst7,
Abr, Uba6, Trgv1, Cd38, Adam19, Tnik, Kcnip3, Pdcd1, Pik3cg, Lmnb1, Slc5a3, Prrt1, Slc39a6, Bcat1, Bcl2l11, Ttn, Rnpep, Gimap7, Pde7a, Pdcd4, Ptpn11, Mcoln2, Abtb3, Arsb, Coro2a,
Diaph3, Ptprj, Phactr2, Fhip1b, Trim37, Inpp5d, Bcas1, Anxa9, Tfdp1, Serpina12, Dhcr24, Arl6ip1, Gm28539, Pvrig, Tmem181a, Bst1, Slc5a4b, Gm14288, Trgv6, Kif15, Gm28438, Pde11a, Cxcr6, Trgv2, Jaml,
Tox2, Lclat1, Pclaf, Hipk4, Sinhcaf, Ctla2a, Syngr3, Rora, Dscam, Eif3j1, Pbk, Cd40lg, Acsbg1, Tacc1, Gzma, Cables1, Slc16a6, Hic1, Lamc1, Cdk6, Mycn, Ptpn12, Serpinb9, Adam8, Pabpc4,
Atad2, Cd72, Rell1, Rhoq, Fat4, Fsd2, Chst11, Fkbp10, Tnfsf4, Fyn, Clic4, Bub1, Pea15a, Hsdl1, Mcm5, Zfp862-ps, Mapkapk3, Rbl2, Nusap1, Zbtb47, Zbtb1, Kif11, Nfatc1, S100a4, Slc2a3

Gene set: Ectopic Exhausted Acquire Cell-Like GSE139057 1
Study: GSE139057
